Gene set: SLAMF9
Species: Homo sapiens
Database: Harmonizome dataset LINCS L1000 CMAP CRISPR Knockout Consensus Signatures
Description: SLAM family member 9 (NCBI Entrez Gene Database, 89886)
Link: https://ncbi.nlm.nih.gov/gene/89886
Set type: gene perturbation
Association: gene-gene associations by differential expression of gene A following perturbation of gene B
Measurement: gene expression by L1000 assay

Increased expression (250):
JCHAIN, GNAS, CDH3, CTSH, CXCL10, RNASE6, RNF167, GGH, NMU, POLG2, EREG, RNASE1, CD200, ID1, OLFM4, HOPX, MSMO1, QPCT, LCN2, PCP4, LAPTM4B, TMEM14B, S100A2, PSMD10, TMEM158,
S100A8, PLBD1, SELL, IFITM1, RPS4Y1, RAD23B, ANO10, IFI44L, SORT1, TMEM106B, EPHX1, ENC1, ZDHHC6, IL13RA2, RPS5, SPTSSA, GJA1, PEA15, H2AC25, CTNND1, CCNB1IP1, EVI2A, SRC, AIF1, S100A9,
DCK, S100A7, GAPDH, CSRP3, SGMS1, IFITM3, CXCL13, CCDC47, NSL1, CD52, SH3BGRL, SKIC8, MLF1, FGL2, BCHE, SGCB, ZSCAN31, CENPU, CXCL11, LAGE3, ACP5, RPA3, FCER1A, ACP3, PRSS8,
LTF, MRPL40, ZBED8, LST1, VBP1, LSP1, SKP1, RAB38, ITGB3BP, AGA, APOBEC3G, CD48, LSM2, COMMD8, TYRP1, COPS4, FAM162A, GALNT3, MNDA, DDOST, TPM4, GIMAP6, CPVL, CD69, AKR7A2,
TCEAL9, CCNA2, ALDH3A2, BEX4, ADAMDEC1, ENTPD1, LY96, COQ2, ARF4, CYBB, CRYL1, G6PD, TCEAL1, SRP9, HPF1, COL4A6, C1orf54, GSTO1, PDP1, TMX1, NPC2, HACD1, GALNT1, ACP6, PPP2R3C,
CCNC, CLEC7A, TM9SF3, SAMSN1, ESD, TSPAN6, MS4A4A, HNMT, COX7B, SNRPD2, CD9, SNX3, KYAT3, MYCL, ZNF410, MAD2L1, LRRC17, LPAR6, CSTA, AMD1, PPA2, WFDC2, MCUB, MS4A6A, MAGT1,
CD2, XCL1, EHF, MRPL57, C1QA, STK38L, SRGN, KYNU, ORC4, MMP7, TSPAN31, LGALS2, CDC42EP3, CAPZB, STX8, CEACAM8, DLEU1, DACH1, TXNDC9, POLB, RPL29, CXCL9, CLCA1, KDELR2, NFE2L2,
COX7A2L, GPR65, IFIT1, APOBEC3B, TRMT2B, RBX1, LDOC1, SFN, KLK5, GNG10, TIPRL, DEFA6, FUCA1, NDUFB5, SLC37A4, DET1, PTPN22, TMEM165, PFDN5, HLTF, PXMP4, BET1, SEC23A, CDKN3, PDLIM3,
ERI2, ADORA2B, POLR2L, SNRPG, CHI3L1, EMX2, ZDHHC4, TACSTD2, TMEM230, SDHAF3, KLRB1, RNF130, GPR37, GARS1, MOCS2, TIMM8B, PPP3CB, RTP4, GANAB, SLC15A2, CD300A, ACTB, CD53, IFI44, GLO1,
FASTKD3, COMMD10, CHCHD2, OXSM, CD86, CLEC4A, PLAT, GTF2H5, APOC1, MMP12, ITGAE, LGALS1, ZBTB38, PAK1, MPC2, ICAM3, AMZ2, SRD5A1, POLR1D, GLIPR1, RPRD1A, SLC25A14, ACE2, HBD, EIF3I

Decreased expression (249):
MBD1, MGLL, ASS1, CCN2, SCGB2A2, HSPA1A, MTUS1, DDX21, NFATC3, PAPSS2, HOXC6, G0S2, PXDN, PFKFB3, RET, SYBU, CFD, GOLGA8A, HNRNPA1, EEF1A2, THBS4, PDZK1, DMD, HIP1R, NOTCH2NLA,
FBLN2, F3, MXRA5, CXCL14, IGF2BP3, TFF3, TFF1, ADGRG2, PHIP, XIC, FABP4, JAK1, PNN, PLXNA1, UCP2, TIMM17B, CXCL8, AHNAK, HSPB8, LAMB1, PCSK5, TCIM, PNISR, CHRDL1, AEBP1,
IGF1R, MTCL1, HSPH1, TGFBR3, C3, ADIPOQ, NOLC1, MT1H, SLC39A14, RND3, MT1X, SAMD4A, FADS3, ITIH5, FGFR1, MEG3, SLC1A1, EIF5B, EIF6, CRISPLD2, AGTR1, RBMS1, ANKRD11, ACVR1B, ADCY1,
TUBB2B, RBM6, TNFAIP6, DNMT3A, TIMP4, ADGRG6, SLC35D1, ACSL1, PELI1, SLC20A1, SYNM, STK10, SWAP70, POSTN, PIP, NPY1R, OLFM1, IRS2, ECPAS, ZFC3H1, COL14A1, PBX3, GAS1, CYP26B1, SCD5,
SCUBE2, SPINK1, ARHGEF12, ZBTB20, ITSN1, ZNF721, OPHN1, BGN, FNDC3B, FBLN1, TMT1A, DOCK9, PCDH9, PLIN1, KCNJ16, MAMLD1, VAMP1, SCGB1D2, ACAA1, TAX1BP1, MFAP5, RUNX1T1, FNBP4, P2RX5, ZMYND8,
ESYT1, TNFRSF10B, INSR, SVEP1, MKNK2, PLLP, RAD9A, BHLHE41, NEAT1, TNIP1, RBM25, SORBS1, ELAC2, EPS8L2, MICALL2, ASPN, XPO7, SLC75A1, NRCAM, PKD1P1, IKBKE, PSD3, ATP1A1, FHL1, MLXIP,
KLF6, NCOR2, SLC2A6, ENAH, IL17RB, CPT1A, TRIM29, CASP2, NPAS2, DDX3X, SASH1, PDGFRL, NEFM, YBX3, ZC3HAV1, TP53BP2, LRP4, GOLGB1, FXR1, RBM26, NDRG1, ADM, TAF1D, CRYAB, COL5A2,
DKFZP586I1420, MYBPC1, TCN1, RABEP2, SEC14L1, PABPC4, UPF3B, FHIP2B, CXCL5, GOLGA8H, TFF2, IGF2BP2, GRK5, IL6, NPIPA1, FILIP1L, COL9A3, CLU, PTCH1, MCM2, ZBTB16, HOXC10, ATP1A2, DNAJC2, SSPN,
SNTB2, ASAP1, GAREM1, ST3GAL1, SLIT2, HSP90AA1, DBN1, TCP1, MAPKAPK2, AQP3, FARP1, RNF128, LAMA2, NBPF10, STAT6, TP53BP1, SMARCC2, ADCY9, SNRNP70, COL16A1, EHD3, MUC5B, TM4SF4, CYBA, MMP3,
RUFY2, ARHGEF10, COL15A1, RBM34, C14orf132, CHEK2, USP22, ZNF160, IMPDH1, MT1E, NASP, CDV3, WWP2, PPP1R1A, SNX1, FAM222B, LPP, USP47, SEMA3G, TAOK3, RHOF, NXF1, DAXX, L1CAM
